Organism: Homo sapiens
Source: Harmonizome dataset LINCS L1000 CMAP Chemical Perturbation Consensus Signatures
Set type: small molecule perturbation
Association: gene-small molecule associations by differential expression of gene following small molecule perturbation
Measurement: gene expression by L1000 assay

Increased expression (208):
KLHL18 IP6K1 LANCL2 PRSS50 PCSK1N CLSTN1 EIF5A2 CDC25A GNAI2 BRAP YY1AP1 ORC1 WDR25 MYBL2 RPS9 DEFB126 GARS1 SLC67A2 TMEM127 TECR MRTFA RANGAP1 TRAIP FAM53B CEBPA
FOXJ3 SPECC1L CELSR3 SEC61A1 GPRASP3 XRCC6 ACOT7 OCRL SLC25A44 PODXL2 INTS15 KIF22 PPY CNOT9 SLIT1 NCAPH2 RETREG3 KLHL25 ZC3H3 TUBG2 MLNR ITPKA SKA1 PICK1 ULK1
ZNF142 PRPF6 CRYBB2P1 KDM4A ARR3 ICAM5 SRRT THOC5 TRIM36 NRBP1 RBMXL2 SPAG11B PSD SF3B3 SLC25A28 PRKRIP1 ASCC2 CNOT4 ZNF446 CHCHD7 PSAP GPATCH1 WARS1 MGAT1 CHMP1A
E2F1 NOSIP MAGEB2 UBA1 ARHGEF4 MTG1 SNAPC2 GCAT NEUROG3 CHAF1A SLC2A8 REEP4 VKORC1 ESM1 SERF2 RBM22 COASY MYT1L CDC34 BTNL2 MBD3 SMPD3 CENPO OAZ1 SLCO5A1
TRIM27 IKBKG PPIP5K1 NANS PPFIA3 H1-5 PSMC3IP KIAA0513 AOC2 ZNF408 POLR3B YIPF1 BCAP31 ECEL1 WNT4 SPAG5 ZNF419 TMEM164 DUSP9 OAZ2 URGCP ATP6V0A1 PPY2P CRIP2 DPF1
SHCBP1 EIF4EBP2 FAAH FARP2 NRDE2 TRAFD1 REG1B TRIM28 ERO1B NAALAD2 FGFR3 TCEAL2 LIN37 TEAD4 GALR2 HACD2 RNF2 CIRBP TUFT1 ZNF211 SHH ZC3H14 ATG9A ZNF473 ASB4
CELA2A IP6K2 GP9 ZBTB48 CPA1 PTOV1 SAP30L GAN GPR137B SLC25A3 TUBGCP2 RFWD3 EGR4 ZMIZ2 PITPNB PSEN1 GTF2E1 DPYSL4 MKI67 HDLBP NF2 LRP1B CIDEA SLC25A1 SPC25
TPH1 DLX2 RNF40 UTF1 ATP6V0D1 ALDH4A1 POU3F1 EPHX3 CRABP1 BRINP3 RAD51 ASIP NADK GRN EIF2AK2 GMPPA DGAT1 ERP29 CPA2 CYB5R3 HIC2 CAMP ATP6AP1 ZNF263 AAGAB
CCNF EIF3L CENPA WDR62 UBN1 CT55 DCXR CDC25C

Decreased expression (155):
NAA15, SMC3, ADORA2B, SLC29A2, DNAAF2, SNTB1, CD53, DELE1, LAMC1, CD69, CHCHD3, SPIN1, DCTN6, ITGA4, TMEM126B, ELK3, KTN1, DUSP10, MRPL3, FTSJ1, RPL5, ZNF22, PTCD2, AQP6, CP,
NEAT1, PDHB, TFPI2, MMP7, COA4, CHST2, ZMYND11, LMAN1, SUCLG2, SPART, CLIP1, CORO2A, PAM, CST1, GALNT7, C1RL, PIBF1, WIPF1, TRIO, PTPRC, UXT, WSCD2, GIMAP6, RIDA, SCAF8,
PFN1, RPRD1A, GTF2A2, NEDD4, TMCO6, PEX7, CNN3, APIP, DCHS2, CDC50A, MYCBP, CYTIP, ACTB, PRKAG2, TSEN2, TFB2M, SKP1, NARS2, FANCL, TMEM260, SENP7, AUH, LPXN, HOXB2, RSRC1,
SENP6, GNG12, DPY19L4, ITGB1, THAP12, MAPK9, NMD3, SPRY2, CYTL1, SRP72, LAPTM4B, ZBTB35, PTER, CDKN2AIP, CUL4A, BCCIP, FZD6, LCP2, MLLT10, GSTM4, TP53BP2, DARS1, WASHC5, TBL1XR1, SPRY1,
PCLAF, FHL2, UCHL5, ETV6, DDX47, RNASE6, PLAAT4, ERO1A, FAM216A, BCAR3, ORC2, FMO3, ALOX5AP, CSF1, AHR, CMAHP, BBS1, SGCE, TCERG1, DPYD, ANXA4, FAIM, GMCL1, PLCB4, SDHD,
UGT2B28, CHD9, ACADM, TMEM43, ENTPD1, RIN2, ARRB1, STK17B, CLNS1A, SCD5, LAMTOR5, UBE2K, RFTN1, CD47, SMARCA1, RBM7, RAB14, TRMT13, MET, MAD2L1, LAPTM5, MYC, ZNF43, IL27RA, C3,
RCBTB1, PPP2CB, RB1, GNL3L, ANXA1

Gene list: BRD-K60905563
